Organism: Homo sapiens
Source: Enrichr library LINCS L1000 Chem Pert
Set type: genes differentially expressed after treatment with a drug or compound
Resource: https://clue.io/

Up-regulated or higher (52):
HTR5A, BMP8A, ATP2B3, ARIH1, PPARG, RAC2, JPT2, GAPDH, ESYT1, BCLAF1, ALDH7A1, NAP1L1, ADRA1A, A4GALT, RAB11FIP2, CCL5, ACSBG1, CA4, CHD8, TBC1D1, EHMT1, BMP3, COL10A1, IL16, IFNGR1,
BMP10, HNRNPH2, ALOX5AP, NPHP4, NRF1, SLC5A6, CDKN3, ACAA2, CARMIL1, DEFB1, C1orf35, HDAC6, SH3BP5, UTP14A, AQP1, FAM149B1, ADAM17, HNF4G, DBP, CAP1, SLC14A2, CYP51A1, FDFT1, CCR9, CYLD,
CHRNA9, LAP3

Down-regulated or lower (50):
COL8A1 PRDX6 KDSR ARHGAP35 AGGF1 ZNF91 ATF7IP ALDH3B1 RNH1 DNAH17 CPNE6 CDC14B ISL1 FH DPYD KPLCE ZNF821 BFAR DUSP3 PRB1 CREBBP CIB2 CYP2E1 ADD3 TIMM17B
DHRS2 DNAJC4 AP3S2 STX1A PSMC6 GRK3 CDK1 GATA3 ERG28 PPIG HHEX SIRT5 MELK ACTL7A TRAPPC13 ZNF862 LHFPL6 ANKRD36BP2 NR3C1 BAD DPY19L2P2 PVRIG MYL9 HROB FAT1

Gene list: CPC008 HEPG2 6H-BRD-K71382703-10.0
